LJP006 LNCAP 3H-BI-2536-0.37
Homo sapiens, Enrichr library LINCS L1000 Chem Pert

Set type: genes differentially expressed after treatment with a drug or compound
Resource: https://clue.io/

Up-regulated or higher (27):
- GATA6 (GATA binding protein 6)
- FGFR3 (fibroblast growth factor receptor 3)
- GADD45B (growth arrest and DNA damage inducible beta)
- HSPA8 (heat shock protein family A (Hsp70) member 8)
- LBH (LBH regulator of Wnt signaling pathway)
- BST2 (bone marrow stromal cell antigen 2)
- H2BC21 (H2B clustered histone 21)
- LTBP1 (latent transforming growth factor beta binding protein 1)
- ST6GALNAC2 (ST6 N-acetylgalactosaminide alpha-2,6-sialyltransferase 2)
- NDNF (neuron derived neurotrophic factor)
- EPHA3 (EPH receptor A3)
- MT1H (metallothionein 1H)
- CAV2 (caveolin 2)
- ATP2B1 (ATPase plasma membrane Ca2+ transporting 1)
- FXYD3 (FXYD domain containing ion transport regulator 3)
- SULF1 (sulfatase 1)
- KLHDC2 (kelch domain containing 2)
- DDX3Y (DEAD-box helicase 3 Y-linked)
- GDPD5 (glycerophosphodiester phosphodiesterase domain containing 5)
- EIF1AY (eukaryotic translation initiation factor 1A Y-linked)
- PRAME (PRAME nuclear receptor transcriptional regulator)
- MDFIC (MyoD family inhibitor domain containing)
- IFI6 (interferon alpha inducible protein 6)
- DDIT4 (DNA damage inducible transcript 4)
- AMIGO2 (adhesion molecule with Ig like domain 2)
- CFD (complement factor D)
- IER2 (immediate early response 2)

Down-regulated or lower (30):
- ANXA3 (annexin A3)
- BASP1 (brain abundant membrane attached signal protein 1)
- BEX1 (brain expressed X-linked 1)
- CSTA (cystatin A)
- CXCL12 (C-X-C motif chemokine ligand 12)
- FOXG1 (forkhead box G1)
- GAS1 (growth arrest specific 1)
- GATA3 (GATA binding protein 3)
- GLIPR1 (GLI pathogenesis related 1)
- GUCY1A1 (guanylate cyclase 1 soluble subunit alpha 1)
- HOPX (HOP homeobox)
- IGHM (immunoglobulin heavy constant mu)
- LPAR1 (lysophosphatidic acid receptor 1)
- LTF (lactotransferrin)
- MSL1 (MSL complex subunit 1)
- NPY (neuropeptide Y)
- NPY1R (neuropeptide Y receptor Y1)
- PDZK1 (PDZ domain containing 1)
- RAD23B (RAD23 nucleotide excision repair protein B)
- S100A9 (S100 calcium binding protein A9)
- SCG5 (secretogranin V)
- SERPINI1 (serpin family I member 1)
- SLC7A1 (solute carrier family 7 member 1)
- SNAP25 (synaptosome associated protein 25)
- SPRY1 (sprouty RTK signaling antagonist 1)
- TFAP2B (transcription factor AP-2 beta)
- TNFAIP6 (TNF alpha induced protein 6)
- TWIST1 (twist family bHLH transcription factor 1)
- UCHL1 (ubiquitin C-terminal hydrolase L1)
- XIST (X inactive specific transcript)
